Organism: Homo sapiens
Source: Harmonizome dataset Carcinogenome Chemical Perturbation Carcinogenicity Signatures
Set type: small molecule perturbation
Association: gene-small molecule perturbation associations by differential expression of gene following small molecule perturbation
Measurement: gene expression by L1000 assay

Increased expression (19):
- BAMBI (BMP and activin membrane bound inhibitor)
- CBR3 (carbonyl reductase 3)
- CEP57 (centrosomal protein 57)
- PRR15L (proline rich 15 like)
- HLA-DRA (major histocompatibility complex, class II, DR alpha)
- GNAI1 (G protein subunit alpha i1)
- AMDHD2 (amidohydrolase domain containing 2)
- RELB (RELB proto-oncogene, NF-kB subunit)
- TAC4 (tachykinin precursor 4)
- PACSIN3 (protein kinase C and casein kinase substrate in neurons 3)
- CAPN1 (calpain 1)
- RFC5 (replication factor C subunit 5)
- SKIC2 (SKI2 subunit of superkiller complex)
- SOCS2 (suppressor of cytokine signaling 2)
- PPP1R13B (protein phosphatase 1 regulatory subunit 13B)
- KIF20A (kinesin family member 20A)
- CEBPZ (CCAAT enhancer binding protein zeta)
- ADAT1 (adenosine deaminase tRNA specific 1)
- MAP7 (microtubule associated protein 7)

Decreased expression (23):
- OXA1L (OXA1L mitochondrial inner membrane insertase)
- CDC25B (cell division cycle 25B)
- TLCD3A (TLC domain containing 3A)
- KDM3A (lysine demethylase 3A)
- ZW10 (zw10 kinetochore protein)
- CD320 (CD320 molecule)
- EGF (epidermal growth factor)
- NUP85 (nucleoporin 85)
- FIS1 (fission, mitochondrial 1)
- SLC35F2 (solute carrier family 35 member F2)
- DHRS7 (dehydrogenase/reductase 7)
- TXNDC9 (thioredoxin domain containing 9)
- ATP6V0B (ATPase H+ transporting V0 subunit b)
- ST6GALNAC2 (ST6 N-acetylgalactosaminide alpha-2,6-sialyltransferase 2)
- MAP4K4 (mitogen-activated protein kinase kinase kinase kinase 4)
- TCF12 (transcription factor 12)
- DERA (deoxyribose-phosphate aldolase)
- GNAS (GNAS complex locus)
- DNMT1 (DNA methyltransferase 1)
- MVP (major vault protein)
- GRB2 (growth factor receptor bound protein 2)
- WASHC4 (WASH complex subunit 4)
- MAPK13 (mitogen-activated protein kinase 13)

Set: CRCGN013_HEPG2_24H:H14
nifedipine 20.0 um perturbation at 24 h in HEPG2 (Carcinogenome)
